Gene set: BRD-K78062244_-666_HEPG2_6.0_h_10.0_um
Species: Homo sapiens
Database: Harmonizome dataset LINCS L1000 CMAP Signatures of Differentially Expressed Genes for Small Molecules
Set type: small molecule perturbation
Association: gene-small molecule associations by differential expression of gene following small molecule perturbation
Measurement: gene expression by L1000 assay

Increased expression (78):
- DDIT3 (DNA damage inducible transcript 3)
- RND3 (Rho family GTPase 3)
- KLF6 (KLF transcription factor 6)
- TMSB15A (thymosin beta 15A)
- HSPA1A (heat shock protein family A (Hsp70) member 1A)
- JUN (Jun proto-oncogene, AP-1 transcription factor subunit)
- PTX3 (pentraxin 3)
- GAS6 (growth arrest specific 6)
- RETREG1 (reticulophagy regulator 1)
- GPM6B (glycoprotein M6B)
- SCGB1D2 (secretoglobin family 1D member 2)
- ADM (adrenomedullin)
- NUPR1 (nuclear protein 1, transcriptional regulator)
- SRGN (serglycin)
- CD93 (CD93 molecule)
- SLC2A5 (solute carrier family 2 member 5)
- FOXO3 (forkhead box O3)
- PTGS1 (prostaglandin-endoperoxide synthase 1)
- CHAC1 (ChaC glutathione specific gamma-glutamylcyclotransferase 1)
- ANXA1 (annexin A1)
- SLCO3A1 (solute carrier organic anion transporter family member 3A1)
- NMRK1 (nicotinamide riboside kinase 1)
- CAV1 (caveolin 1)
- SULF1 (sulfatase 1)
- BBOX1 (gamma-butyrobetaine hydroxylase 1)
- ATF3 (activating transcription factor 3)
- HTATIP2 (HIV-1 Tat interactive protein 2)
- DOK5 (docking protein 5)
- NRP1 (neuropilin 1)
- GJA1 (gap junction protein alpha 1)
- CD40 (CD40 molecule)
- KLF9 (KLF transcription factor 9)
- NRCAM (neuronal cell adhesion molecule)
- SOD2 (superoxide dismutase 2)
- KCNN3 (potassium calcium-activated channel subfamily N member 3)
- ZFP36 (ZFP36 zinc finger CCCH-type)
- ANPEP (alanyl aminopeptidase, membrane)
- RGCC (regulator of cell cycle)
- ID4 (inhibitor of DNA binding 4)
- SLC7A11 (solute carrier family 7 member 11)
- P3H2 (prolyl 3-hydroxylase 2)
- CD38 (CD38 molecule)
- NEBL (nebulette)
- PLVAP (plasmalemma vesicle associated protein)
- TCF4 (transcription factor 4)
- TNFAIP6 (TNF alpha induced protein 6)
- PXDN (peroxidasin)
- ASNS (asparagine synthetase (glutamine-hydrolyzing))
- BCL6 (BCL6 transcription repressor)
- MT1M (metallothionein 1M)
- CLU (clusterin)
- HERPUD1 (homocysteine inducible ER protein with ubiquitin like domain 1)
- CPA3 (carboxypeptidase A3)
- 1060P11.3
- KLHL24 (kelch like family member 24)
- CHI3L1 (chitinase 3 like 1)
- STC1 (stanniocalcin 1)
- FLT1 (fms related receptor tyrosine kinase 1)
- HBP1 (HMG-box transcription factor 1)
- SNAI2 (snail family transcriptional repressor 2)
- ADGRL4 (adhesion G protein-coupled receptor L4)
- LRP12 (LDL receptor related protein 12)
- HMOX1 (heme oxygenase 1)
- LAPTM5 (lysosomal protein transmembrane 5)
- PBX1 (PBX homeobox 1)
- TMEM35A (transmembrane protein 35A)
- PLPP3 (phospholipid phosphatase 3)
- CLEC2B (C-type lectin domain family 2 member B)
- ZNF586 (zinc finger protein 586)
- CA12 (carbonic anhydrase 12)
- CD44 (CD44 molecule (IN blood group))
- TNNT1 (troponin T1, slow skeletal type)
- ARMCX1 (armadillo repeat containing X-linked 1)
- FTH1 (ferritin heavy chain 1)
- KCNJ2 (potassium inwardly rectifying channel subfamily J member 2)
- DUSP1 (dual specificity phosphatase 1)
- DDIT4 (DNA damage inducible transcript 4)
- CCNA1 (cyclin A1)

Decreased expression (42):
- ADO (2-aminoethanethiol dioxygenase)
- APOA2 (apolipoprotein A2)
- CCND1 (cyclin D1)
- CCNF (cyclin F)
- CDC25A (cell division cycle 25A)
- CENPA (centromere protein A)
- CTSC (cathepsin C)
- CTSH (cathepsin H)
- DHRS2 (dehydrogenase/reductase 2)
- DLGAP5 (DLG associated protein 5)
- DUSP6 (dual specificity phosphatase 6)
- ENC1 (ectodermal-neural cortex 1)
- FABP5 (fatty acid binding protein 5)
- FUCA1 (alpha-L-fucosidase 1)
- GRWD1 (glutamate rich WD repeat containing 1)
- HEXIM1 (HEXIM P-TEFb complex subunit 1)
- IER3 (immediate early response 3)
- IMP3 (IMP U3 small nucleolar ribonucleoprotein 3)
- INPP4B (inositol polyphosphate-4-phosphatase type II B)
- JPT1 (Jupiter microtubule associated homolog 1)
- KPNA2 (karyopherin subunit alpha 2)
- LGALS3BP (galectin 3 binding protein)
- MAGEA3 (MAGE family member A3)
- MAT2A (methionine adenosyltransferase 2A)
- NRIP1 (nuclear receptor interacting protein 1)
- PHLDA1 (pleckstrin homology like domain family A member 1)
- POLE2 (DNA polymerase epsilon 2, accessory subunit)
- RPS11 (ribosomal protein S11)
- SLC25A15 (solute carrier family 25 member 15)
- SMCO4 (single-pass membrane protein with coiled-coil domains 4)
- SORL1 (sortilin related receptor 1)
- SPINK1 (serine peptidase inhibitor Kazal type 1)
- SRPX (sushi repeat containing protein X-linked)
- SRSF1 (serine and arginine rich splicing factor 1)
- SRSF6 (serine and arginine rich splicing factor 6)
- SRSF7 (serine and arginine rich splicing factor 7)
- STK26 (serine/threonine kinase 26)
- TFAP2B (transcription factor AP-2 beta)
- TSLIG3A (tRNA splicing ligase complex subunit 3A)
- TUBB (tubulin beta class I)
- UBE2S (ubiquitin conjugating enzyme E2 S)
- UTP3 (UTP3 small subunit processome component)
